Gene list: Genes Down-Regulated In Striatal Cholinergic Interneurons Of HdhQ170 Vs HdhQ20 PMID32681824
Species: Mus musculus
Database: Enrichr library HDSigDB Mouse 2021
Study: PMID:32681824
Set type: gene signatures collected for Huntington's disease research
Resource: https://www.hdinhd.org/

Genes (926):
Abcc1, Abl2, Acap2, Actn2, Acvr1c, Adam12, Adam17, Adam22, Adamts2, Adamts3, Adcy5, Adgrl2, Adgrl3, Adora2a, Aebp2, Afap1, Afdn, Aff1, Aff4, Ago1, Ago2, Ago3, Ahctf1, Ahnak, Akap5,
Akap6, Akap9, Angel2, Ank2, Ank3, Ankhd1, Ankrd11, Ankrd12, Ankrd17, Ankrd26, Ankrd28, Ankrd33b, Ankrd63, Anks1b, Ano3, Ap1g1, Apc, Arc, Arg2, Arhgap21, Arhgap32, Arhgef12, Arid1a, Arid1b, Arid2,
Arid3b, Arid4b, Arid5b, Ark2c, Arl5b, Arpp19, Arpp21, Arrdc3, Ash1l, Asxl2, Atad2b, Atf6, Atf7, Atf7ip, Atg7, Atl2, Atl3, Atp2b1, Atp2b2, Atp8b2, Atrn, Atxn1, Atxn1l, Atxn7, Auts2,
B3galt1, Bach2, Bahcc1, Baiap2, Baz1a, Baz2b, Bcl11a, Bcl11b, Bcl2, Bcl9l, Bcor, Bcr, Bdp1, Bicral, Bmp2k, Braf, Brd4, Bri3bp, Brwd3, Bsn, Btbd7, Cacna1e, Cacna2d1, Cacnb2, Cacnb4,
Cacng4, Cadm2, Camk4, Camkk2, Camkv, Camsap1, Carhsp1, Cbx5, Ccdc66, Ccdc88a, Ccdc88c, Ccnd2, Ccng2, Ccnj, Ccnt1, Ccnt2, Ccnyl1, Ccser2, Cdh11, Cdk13, Cdk19, Cdk7, Cdk8, Cdkl5, Cdr1,
Cecr2, Celf1, Celf2, Celf5, Celsr3, Cep162, Cep290, Cep295, Cep350, Cep85l, Chd1, Chd2, Chd7, Chd9, Chic1, Chrm1, Chrna4, Chst15, Chsy1, Chsy3, Chtop, Clasp1, Clip1, Clock, Clspn,
Cmtm6, Cmya5, Cnksr2, Cnot6, Cnot6l, Cnr1, Coch, Cpeb4, Cracdl, Creb1, Crebbp, Crebrf, Crtc3, Crybg3, Crym, Csmd1, Csmd3, Csnk1g1, Cspp1, Csrnp3, Ctdsp2, Ctdspl, Cttnbp2, Cttnbp2nl, Cx3cl1,
Cyld, Dab1, Dach1, Dclk1, Dclk3, Dcp1a, Dcp2, Dcx, Ddit4, Ddit4l, Ddn, Ddx3x, Ddx6, Dennd11, Dennd1b, Dennd4c, Desi2, Dgkh, Dgki, Diaph1, Diaph2, Dicer1, Dip2b, Disp1, Dlg1,
Dlgap2, Dmd, Dmkn, Dnaaf19, Dnajb14, Dnal1, Dnm3, Dnmt3a, Dock3, Dock4, Dot1l, Drd1, Dusp11, Dusp14, Dusp18, Dyrk2, Eef2kmt, Egr1, Egr2, Egr3, Elapor1, Elf2, Elk4, Elovl2, Eml4,
Eml5, Enah, Enpp4, Entpd1, Ep300, Epc1, Epha4, Epha7, Erbin, Erc2, Erf, Etnk1, Etv5, Ewsr1, Exph5, Ezh2, Fa2h, Fam135b, Fam184a, Fam184b, Fam241a, Fam53b, Fam76b, Fam78a, Fat3,
Fbrs, Fbxo32, Fcho2, Fem1b, Fermt2, Fgd6, Filip1, Flnb, Flrt2, Fnbp1l, Fndc3b, Fnip1, Fnip2, Fosl2, Foxk1, Foxk2, Foxn2, Foxo1, Foxo3, Foxp1, Foxp2, Frmd4b, Frmd6, Fryl, Fth1,
Fus, Fut9, G2e3, Gabpb2, Gabrb1, Galnt7, Garem1, Garre1, Gas7, Gatm, Gcnt4, Gid4, Glg1, Gli2, Gli3, Golgb1, Gpd1, Gpm6b, Gpr146, Gpr6, Gpr63, Gpr88, Gprin3, Gria2, Grin2a,
Grin2b, Grm3, Grm4, Grm5, Gse1, Gsk3b, Gucy1a2, Gxylt1, Hdac4, Hecw2, Helz, Hes5, Hey1, Hic2, Hif1an, Hif3a, Hip1, Hipk1, Hipk2, Hipk3, Hipk4, Hivep2, Hivep3, Hlf, Homer1,
Hook1, Hook3, Hp1bp3, Hpca, Hrk, Htr1b, Htr2a, Huwe1, Ibtk, Id3, Igsf9b, Il1rap, Il33, Il6st, Inf2, Inhba, Inka2, Ino80d, Iqgap2, Itch, Itga6, Itpka, Itpr1, Itsn2, Jade1,
Jade2, Jarid2, Jcad, Jmjd1c, Jph1, Kalrn, Kank1, Kat6a, Kat6b, Katnbl1, Kbtbd11, Kbtbd2, Kbtbd8, Kcna1, Kcna4, Kcnb1, Kcnh1, Kcnh7, Kcnip2, Kcnip3, Kcnj10, Kcnj2, Kcnj4, Kcnq5, Kcnv1,
Kctd1, Kdm3a, Kdm3b, Kdm5a, Kdm6a, Kdm6b, Kdm7a, Khdc4, Kif26b, Kif27, Klf13, Klf3, Klf7, Klf9, Klhl2, Klhl24, Klhl34, Klhl42, Kmt2a, Kmt2c, Kmt2d, Kmt2e, Kmt5b, Krt9, Ksr2,
Ktn1, Ky, Lamc1, Lats1, Lcor, Limch1, Lin28b, Lin54, Lingo3, Lmo7, Lnpep, Lpgat1, Lrba, Lrp1b, Lrp6, Lrrc7, Lrrc8b, Lrrk2, Lrrtm1, Lrrtm2, Luzp1, Lyst, Lzts1, Lzts3, Macf1,
Malat1, Maml1, Map3k1, Map3k2, Map3k3, Map6d1, Mapk1ip1l, Mapk6, Mapre1, Marchf6, Marf1, Mast3, Mat2a, Mbd5, Mbd6, Mbnl1, Mbnl2, Mbp, Mcf2l, Mdh1, Mdn1, Med13, Med13l, Mef2a, Meg3,
Meis2, Mex3b, Mfap3, Mga, Mib1, Mical3, Mideas, Mier3, Mkln1, Mlip, Mllt10, Mllt3, Mmp16, Mn1, Mnt, Mphosph9, Mpped1, Mprip, Mrtfb, mt-Nd5, Mtcl1, Mtf1, Mtf2, Mtmr10, Mtmr12,
Mxd1, Mxi1, Mycbp2, Myt1l, N4bp1, Nav1, Nav2, Nav3, Ncoa1, Ncoa2, Ncoa3, Ncoa6, Ncor1, Ncor2, Necab1, Nedd4l, Nefm, Neto2, Nfat5, Nfatc3, Nfia, Nfic, Ngef, Nhsl2, Nin,
Nipbl, Nktr, Nlgn1, Nol8, Norad, Npas2, Nptx1, Nr3c1, Nr4a1, Nr4a3, Nr6a1, Nras, Nrcam, Nrip1, Nrp1, Nrxn3, Nsd1, Ntrk2, Nufip2, Nup153, Nup50, Nup98, Onecut2, Opa1, Osbpl8,
Otud4, Oxsr1, P4ha1, Pabpc1, Pag1, Pank3, Papola, Pard3, Pbx1, Pcf11, Pcgf3, Pclo, Pde10a, Pde4dip, Pde7b, Pde8b, Pdpk1, Pds5b, Pdzd2, Peak1, Peg10, Peg3, Peli2, Penk, Per2,
Per3, Phc3, Phf12, Phf3, Phip, Phldb1, Phldb2, Pias1, Pigc, Pigm, Pik3c2a, Pik3c2b, Pik3ca, Pik3r1, Pkd1, Pkn2, Pkp4, Plag1, Plagl2, Plcb1, Plcl2, Plec, Plekha5, Plekha6, Plekhm3,
Plk2, Plk5, Plp1, Pou2f1, Pou2f2, Pou3f1, Pou3f4, Ppargc1a, Ppargc1b, Ppp1r16b, Ppp1r1b, Ppp1r3d, Ppp1r7, Ppp1r9a, Ppp3ca, Ppp4r3a, Pptc7, Prkaa2, Prkcb, Prkce, Prkd1, Prkx, Proser1, Prox1, Prpf40a,
Prpf8, Prr12, Prr14l, Prrc2c, Psd3, Ptbp3, Ptch1, Ptpn1, Ptpn12, Ptpn4, Ptpn7, Ptprd, Pttg1ip, Pum1, Pum2, Pura, Purb, Pus10, Pwwp2a, Pxdn, Qser1, Rab3c, Rab3d, Rai1, Ralgds,
Ramp1, Ranbp2, Rapgef1, Rapgef2, Rarb, Rarg, Rasal2, Rasgef1a, Rasgrp1, Raver2, Rbm27, Rbpj, Rc3h1, Rc3h2, Rcor1, Reep3, Rev1, Rev3l, Rfx1, Rfx2, Rfx3, Rfx7, Rgs17, Rgs4, Rgs7bp,
Rgs8, Rgs9, Rhbdl3, Rhobtb2, Ric1, Ric8b, Rictor, Rin1, Rmnd5a, Rnf111, Rnf144a, Rnf150, Rnf169, Rnf19a, Ro60, Robo2, Ror1, Rora, Rps6ka5, Rreb1, Rsf1, Rtn4rl1, Ryk, Ryr1, Ryr2,
Ryr3, S100pbp, Sacs, Sall1, Samtor, Sbf2, Sbno1, Scai, Scmh1, Scn4b, Scn8a, Scrt2, Scube3, Sdccag8, Sec14l1, Sec24b, Secisbp2l, Sel1l, Sema6d, Serinc5, Sesn3, Sestd1, Setbp1, Setd1b, Setd2,
Setd7, Sgk3, Sh3glb1, Sh3pxd2a, Sh3rf2, Shank3, Shisa7, Shprh, Sik3, Sin3a, Sipa1l1, Ski, Skil, Skp2, Slc16a2, Slc1a2, Slc22a23, Slc24a2, Slc24a4, Slc25a37, Slc25a51, Slc30a3, Slc38a2, Slc4a4, Slc6a1,
Slc72a1, Slc7a11, Slf2, Slitrk2, Slk, Slmap, Smad3, Smad5, Smarca2, Smarcc1, Smc3, Smg1, Smg7, Smug1, Sncaip, Sntb2, Socs5, Socs6, Socs7, Sorbs1, Sorbs2, Sorcs1, Sorl1, Sos1, Sox6,
Sox8, Sp1, Sp4, Spata13, Spata2l, Specc1, Specc1l, Spen, Spire1, Spop, Spred1, Spry2, Sptan1, Sptb, Sptbn1, Sptbn2, Srgap1, Srgap2, Srgap3, Stard13, Stard5, Stc1, Stk38, Stk40, Stox2,
Strbp, Strn, Svil, Syncrip, Syne1, Synpo, Synpo2, Syt2, Syt6, Sytl5, Szrd1, Tab2, Tacc1, Taf4, Tanc2, Taok1, Tapt1, Tasor2, Tbc1d14, Tbc1d30, Tbcel, Tcf12, Tcf4, Tcf7, Tdrp,
Tead1, Tef, Tenm3, Tenm4, Tent2, Tet1, Tet2, Tet3, Tfdp2, Tgds, Thrb, Thsd7a, Tiam2, Tjp1, Tlk1, Tmem121b, Tmem178b, Tmem245, Tmem44, Tmod1, Tmod2, Tnik, Tnks2, Tnr, Tnrc18,
Tnrc6a, Tnrc6b, Tnrc6c, Tns1, Tob1, Togaram1, Tpr, Traf3, Traf6, Trak2, Trank1, Trerf1, Trib3, Trim25, Trim9, Trio, Trip11, Trps1, Tshz1, Tsnax, Tspoap1, Ttc39b, Ttll4, Ttyh1, Ttyh3,
Tubb2a, Tulp4, Tut4, Ubn2, Ubqln1, Ubr3, Ubr4, Ubr5, Ubxn2b, Ubxn7, Uck2, Uhmk1, Ulk2, Unc13c, Unc5c, Unc79, Upf2, Usf3, Usp2, Usp28, Usp31, Usp42, Usp53, Utrn, Vamp3,
Vcan, Vegfa, Vldlr, Vps13b, Wasf2, Wbp1l, Wipf3, Wnt7a, Wwc1, Xkr6, Xpr1, Xrn1, Ybx3, Yeats2, Ylpm1, Yod1, Ypel2, Ythdf3, Zbtb10, Zbtb18, Zbtb20, Zbtb34, Zbtb37, Zbtb38, Zbtb41,
Zbtb43, Zbtb44, Zbtb5, Zbtb7a, Zc3h12b, Zc3h12c, Zc3h13, Zc3hav1l, Zcchc14, Zdhhc17, Zdhhc21, Zeb2, Zfhx2, Zfhx3, Zfhx4, Zfp36, Zfp36l2, Zfp957, Zhx3, Zkscan8, Zmiz1, Zmynd11, Znrf3, Zscan22, Zswim5,
Zswim6
